Organism: Homo sapiens
Source: CM4AI KOLF21J CRISPRi Gene Perturbation Atlas, Harmonizome

Up-regulated genes (216):
CALML6, TADA2B, UBE2H, SLC35G5, KNG1, CTSO, MSRB2, TSKS, DDX47, TECTB, IL16, NRAP, OTP, GAREM1, PRELP, ANGPT4, PRICKLE4, IL21R, GOLGA6A, ERP27, SLC38A3, H2BW2, CDH19, CHCHD2, TRPM1,
PRKG2, ZNF441, GPRC6A, KIRREL2, MYO1A, VSX1, GATA1, OVOL3, TNNI3K, GPR37L1, FOLR2, ZNF593OS, TDRD10, LRRC10B, CHRND, KLF1, RUBCNL, TFEC, OXGR1, MYL12A, MMP3, ABCG8, DAPK3, POMC, WNT2,
LAMP3, FATE1, PAQR4, C4orf46, CSTL1, HIC1, ACTR3C, HCRTR1, GARIN6, ENTPD2, FAM181B, METTL16, SLC6A12, LYPLA2, SLC43A3, GPR27, PRR27, TWIST1, PGM3, FCER1G, PAGE4, GNRH2, BTG2, SLC1A4, IRX1,
TLE6, OR2D2, CXorf65, GALNT5, MARVELD2, ALDH3B1, ATG4A, SNX31, SGF29, OR51I2, S100A1, NT5C1A, GABRD, KCNK15, MEX3A, DDIT3, DLX4, SH2D1B, CCDC163, KRT27, FAM9B, ZNF843, LGALS4, GGT5, QSOX1,
CYP39A1, TMPRSS4, CSTB, MTTP, PPP1R3A, FMO2, TAT, ETAA1, MTHFD2L, SLC22A11, PRDM1, CEACAM8, PDK1, EPHA5, CCDC83, RASSF8, BPIFC, NPR3, CLIC5, CYP2C8, MSMB, KCND3, NMT2, SLC17A8, NAPSA,
SIGLEC16, ARRDC5, MMP20, SLC38A9, OVOL1, HAPLN2, CXorf58, NDUFS6, PTGER2, KCTD21, FAM9C, ADAMTS19, ACAN, UFSP1, UGT2B7, KCNE2, PHLDB1, TNS3, CAPSL, TAF5L, SPMIP7, UBXN10, ATOH7, OR2T8, BSPH1,
MDC1, RBP2, AJM1, MYOM2, RINL, ZACN, CHTF18, TRPC5, DEFB107B, CCNO, MYORG, ASCL3, NOMO1, NADSYN1, SCNN1D, F7, DDR1, IL17C, IL11RA, KIF2A, FAM161B, SKI, CXCR6, LTB4R2, ECHDC2,
DMRTB1, SERPIND1, RAB11FIP1, MAS1, SLC26A3, DMXL2, LCN15, AWAT2, LRRC72, SYT17, TMEM45B, NUTM2D, PDE6C, SMC4, CATSPERG, CYP2A6, PIWIL1, STYXL2, WNT9B, TUBA8, ZBTB42, GREB1L, PEAR1, GJA4, OSTN,
KLHL1, BORCS6, GUCY2F, SOST, INSM1, HJV, CDC42SE2, VEGFD, PTPRS, MYCT1, AGL, KCNS1, GOLGA6L7, XCL2, ARL13A, CDKN2A

Silenced gene: GOLGA3
